Gene list: EIF4EBP1
Species: Homo sapiens
Database: Harmonizome dataset CM4AI KOLF21J CRISPRi Gene Perturbation Atlas
Description: eukaryotic translation initiation factor 4E binding protein 1. This gene encodes one member of a family of translation repressor proteins. The protein directly interacts with eukaryotic translation initiation factor 4E (eIF4E), which is a limiting component of the multisubunit complex that recruits 40S ribosomal subunits to the 5' end of mRNAs. Interaction of this protein with eIF4E inhibits complex assembly and represses translation. This protein is phosphorylated in response to various signals including UV irradiation and insulin signaling, resulting in its dissociation from eIF4E and activation of mRNA translation. [provided by RefSeq, Jul 2008] (NCBI Entrez Gene Database, 1978)
Set type: gene perturbation
Association: gene-gene perturbation associations by differential expression of gene A following perturbation of gene B
Measurement: gene expression by RNA-seq

Increased expression (223):
CLDN9, OR51A7, NANOS3, FABP1, FGL2, SSTR1, NCF1, TBX15, CLEC19A, PDZD9, CTRC, CARD16, FGF21, CCDC13, TUBA3E, SYCP1, GJA5, XPNPEP2, TMPRSS11D, SLC6A19, ABCC9, NYAP2, FAM131A, CCL5, ZNF560,
ANKK1, NPIPA5, BFSP2, TAS2R19, TRPC5OS, CSNK2A3, FBN2, ABCA4, HIC1, CD160, OCSTAMP, ACTL7A, GJB3, DAPP1, MBD3L3, PAX2, LILRB3, ASB12, ASB10, TUBB1, ADH1A, GAD2, DRC5, JAML, PLPPR4,
SLURP2, MYOCOS, CCDC9B, CAVIN2, IRAG2, GBP6, SCEL, VXN, SPDYE9, TMEM273, SPEGNB, FAM240A, ADAMTSL4-AS2, CPNE8-AS1, INSYN1, SERTM2, GLYATL1B, GARIN6, GSTT4, GPR35, PNLIPRP3, TRPC7, FAM186B, C1QTNF1, PRRT4,
MC1R, AWAT1, SPMIP10, IL31RA, MAL, CLEC3A, TCF23, RGS21, PGA5, KRT80, TMPRSS7, WDR64, TSPAN8, TSPAN1, GPR84, LRRC71, OOSP1, OPN5, TEX101, ALDH8A1, ZBED6, PDCD1, TSPAN32, CHRFAM7A, KRT15,
KRT17, GFI1B, ZSCAN4, BTNL3, CXCR4, DEFB107B, DMTN, CD80, NAT16, OR14A16, WFDC10A, RNF222, AQP10, GH1, VTCN1, SP100, TPSB2, C11orf16, SPINK9, SCUBE2, CD28, MYH7B, ERVV-1, RIN1, KCNA1,
SMPD1, EVI2A, GOLGA8K, RBM20, ITGB3, NPBWR1, CLEC4D, OCM, LMOD3, VWA7, COL17A1, KLK11, SIRPG, HLA-DQA1, PHACTR3, TUBAL3, SGCA, KCNK18, GGN, AOC1, C5orf46, ICAM2, GHRH, VPREB3, MNX1,
PITX2, NR2F2, GPT, SCIN, CD180, PCDHGA12, FGF7, FGF6, IFITM10, PGM5, CCNO, LHB, ZPLD1, ANKRD2, TGM6, SSX3, SLC51B, SNTN, SLC22A8, TMEM158, BLNK, CHMP3, DYNC2I2, OTUB2, MRPS33,
ZMAT4, C2orf15, FLAD1, RAB2B, FADS2, FBXO42, NR2C2, ACLY, AVP, FAM43B, FRK, MRPL17, ABCB8, CCDC134, CCDC85B, ZNF573, ASPN, CD7, DOT1L, OAZ1, STX1B, MCPH1, TMEM54, WDR83OS, PSMF1,
BDH2, INTS4, MAGED1, MAP3K5, PPIP5K2, COPG2, GARS1, PARP6, GUK1, VCL, ELK4, CDC42EP5, SHISA6, GK5, RALGDS, ATP6V0E1, UGP2, BEAN1, INSC, CTDP1, RPS26, CSNK1G2, SHOC2

Decreased expression (102):
EIF4EBP1, ALPL, KIRREL2, NBPF10, ZNF691, C19orf38, CNBD2, ABTB2, RUNDC3A, TAS1R1, C17orf107, IL17REL, ASIC4, CLDN23, TMIGD3, CMPK2, CACNA2D4, IZUMO1, NELL1, GPR78, LOC105378220, IRF4, KIF12, TSNAXIP1, CYP2A13,
SPINK6, FNDC1, COL20A1, MAP7D3, DNAI2, TNFRSF13C, NDRG1, CIMAP1D, TAS2R31, SRL, GOLGA6C, CDC20B, ARHGEF15, USP13, ACP6, CCDC142, CRIP3, RBP5, MAGEE1, KPNA2, COA3, TMEM229B, C1orf35, SULT1A3, RRH,
PTAFR, CHD5, PIGF, MYRFL, TMEM132A, UTP18, PLPP6, C8orf88, BCL2L11, SMC5, MRPS18A, RHBG, STRAP, SLC29A3, CAPN15, SLCO6A1, DNAJB14, PATL2, INAFM1, KIF2A, RIPK4, CFAP73, PCDH19, FKRP, CDK5,
KCTD2, C1D, WWTR1, PLAC8L1, CLCNKA, CCNP, SSR4, PGD, TACC1, PPAT, TAFA5, CDH2, SLC30A5, C17orf75, ZMYND19, MANBAL, SOX10, STOML1, NXT2, PAWR, C2orf76, KRI1, LIMCH1, B3GAT2, SH3PXD2A,
NDUFB8, ZNF730
